# NS 3763

Organism: Homo sapiens
Source: Enrichr library Proteomics Drug Atlas 2023
Set type: proteins whose abundance changes after treatment with a compound
Resource: https://www.nature.com/articles/s41587-022-01539-0

Up-regulated or higher (144):
PLAAT3, TMEM106C, METTL9, NPDC1, CCDC112, RTN4R, FAM161A, KIAA0586, MFSD8, SULF2, HGH1, CDC42SE2, TRIM9, MLH3, RARA, CFAP47, H3-3A, NR2C1, SSNA1, COBLL1, TNIP2, IL10RB, ZNF776, E2F8, CELSR3,
CD151, B2M, TTPA, CDCA7, TXN2, CCDC138, ERICH5, TFCP2L1, ZNF551, CCDC170, UPRT, IGF1R, MCEE, CYB5A, BRWD1, ZUP1, LRRC49, RGN, PRSS23, TADA2A, KLHL21, ELK3, PIP5K1C, SCLT1, DEPDC7,
TIPIN, HOMEZ, ZIC2, ARL16, GTSF1, MANEAL, GLRX5, ELK4, DNAH6, PLK1, PRRX2, PPTC7, SLC2A4RG, CCP110, CDC26, FAM193B, ELFN1, NEK2, CCNF, ANKH, PIF1, PDE3B, RCAN1, RWDD2B, CENPN,
TMEM87B, FGFR4, ZNHIT1, DUSP7, ODC1, ZNF664, ZNF106, AKT1S1, PNPO, EPHA4, RNF115, AEN, DONSON, ABHD17C, CDR2, WHAMM, ARHGEF39, PMF1, SLC16A10, EIF1AD, FAM171A1, CDC6, OSER1, MIEN1, WWC2,
ZCCHC24, SIMC1, COQ10B, RAP1GAP2, RXRG, FAM53C, KPNA5, CUEDC2, NDUFB7, PDCD7, NET1, SLC19A2, PEG10, HSD11B2, MLXIPL, SMN1, SMOX, SON, SPIDR, MTF1, RPGR, USP18, PRIMPOL, FAM110A, ZNF587B,
SYTL3, SUSD2, CDC34, MYL9, SLC37A4, NAT1, ISL2, ZNF594, FAM171A2, DNAH9, TRAM2, LCORL, FBLIM1, USPL1, MDK, DPYSL2, TFAP4, F3, MICB

Down-regulated or lower (147):
IGSF8, TMEM135, PSMB10, GID4, SCMH1, SMARCD3, L1CAM, SPPL2B, PKD2, TTC9C, ZNF777, JARID2, NSUN3, ANTKMT, FAM241A, ALG5, LMF1, FTL, SH3BP2, YPEL5, IGSF3, ZNF513, GPRASP2, PTPN18, SUGCT,
TMEM200A, BTBD3, ALK, ITGA7, SLC26A6, HECW2, CBARP, DZIP3, ZNF689, AP5Z1, GNPAT, GALT, F5, PPM1H, KIAA1217, PCGF3, PDGFA, ADAT3, NDUFA11, PTPRD, ATE1, GDPGP1, ZNF362, KALRN, TIMP3,
ESYT2, FN1, WDR77, SEMA3B, PSEN2, CTSL, MMP14, HBA1, TRIB3, FOXC1, CKM, TMC6, APOE, CCDC158, TM7SF2, MLLT3, TRAF5, WIPI1, RPP21, APPL2, PMFBP1, NR1D2, TMEM242, MARK4, WWC3,
BACH1, PLA2G6, GLRX, LRP1, PRDM2, CUL9, VAV1, CBX7, RNF185, HS3ST1, ANKRD22, ZNF264, PCGF5, ACSM3, CPE, CREG1, INPP5J, PPP4R4, DHRS1, KDM6A, ZNF76, FURIN, PCMTD1, ULK1, ABCB4,
GTF3A, CDKN1A, SLC49A4, ADIRF, FLYWCH1, CREB3L2, PCSK6, ULBP1, HSPG2, ETHE1, P2RX4, GDF15, SEC24D, ITM2B, LEPROTL1, RAB6D, SEMA3C, THAP3, PPM1L, BDP1, CDK11A, ICAM5, B3GALNT1, TIGD1, WASF2,
ENPP5, KDSR, ZBTB49, IFITM3, ZC4H2, HSCB, FBXO17, MRC2, AP1S2, ADGRG6, CALB2, DGKH, HLA-E, ANKRD44, PPARD, KDELR1, RPP25, SEC22A, ZFPM1, GBA2, PLAU, ACTN3
